Organism: Homo sapiens
Source: Enrichr library LINCS L1000 Chem Pert
Set type: genes differentially expressed after treatment with a drug or compound
Resource: https://clue.io/

Up-regulated or higher (82):
CIB2, ASGR2, ABHD2, LZTS1, CSNK2A1, GPR137B, HRH3, BMP10, WIPF2, PYCR1, ANKRA2, ZNF787, ABHD4, GAPDH, CDC14B, CLDN15, ATOSB, CYB5B, ARTN, SLC19A4P, ZNF783, ZNHIT2, AOAH, SMC1A, ATP9A,
DNAJA2, CLPP, ZNF79, WDR26, CHIC2, ZNHIT6, C1orf35, LSM14A, BCAR3, IFNA2, APEH, CSPG4, LMO4, BAIAP2, ZNHIT3, HAGH, C2, IGFBP1, EPOR, FDPS, DDB1, RECK, ADAMTS2, BMP7, SLC35F6,
ARHGAP25, C1orf54, CASP1, ADCY2, DYRK3, ALPL, CHKA, CA12, COL4A3, FAM149B1, CALCB, OXA1L, GHITM, PAK4, BRF2, ATP2A3, GRN, SLC25A16, EPRS1, ARL6IP4, AP3S2, CHI3L1, GNPDA1, CPN2, KCNS3,
APOOL, CDC40, ERG, HERC6, SHTN1, ZNF468, GSDME

Down-regulated or lower (96):
ACD, ADA, ADAM17, AGRN, AIF1, ALCAM, ANXA2P1, ANXA2P2, APOA1, ARHGAP19, ARHGAP22, ARHGAP26, ASRGL1, ATP6V0E1, ATRX, B9D2, BEX4, CALU, CDK2AP1, CEBPD, CEBPZ, COPS7B, COPS8, COPZ1, CRELD2,
CXCL2, DKFZP434A062, DNAH3, DNAJB2, DNAJC4, ENOSF1, EYA2, FDFT1, GABBR2, GCAT, GOLGA2, H4C6, HBB, HNRNPA3, IFT81, IGHMBP2, IKZF4, ITSN1, JMJD7, JUN, KARS1, KATNA1, KAZN, KIFC3, KLF9,
KLHL20, KLHL27, KLK13, KRIT1, L1CAM, LAMB4, LIMK1, LMAN2L, LPCAT4, MACO1, MAPKAPK5, MTMR8, NCOA3, NOX4, NPBWR2, NR2E3, NR3C1, NUP88, OPRM1, PARM1, PEA15, PFKL, PIN1, PRKCI, PTPRJ,
PVALB, PVR, QKI, RARB, RBKS, RREB1, SLC26A1, SLC27A3, SMC4, SOX11, TAFAZZIN, TBC1D1, TCP11L1, TMT1A, WNT7A, WSB2, XK, ZNF132, ZNF148, ZNF821, ZNF83

Gene list: CPC018 NPC 24H-BRD-K23644387-10.0
